PEX13
Homo sapiens, Harmonizome dataset CM4AI KOLF21J CRISPRi Gene Perturbation Atlas

peroxisomal biogenesis factor 13. This gene encodes a peroxisomal membrane protein that binds the type 1 peroxisomal targeting signal receptor via a SH3 domain located in the cytoplasm. Mutations and deficiencies in peroxisomal protein importing and peroxisome assembly lead to peroxisomal biogenesis disorders, an example of which is Zellweger syndrome. [provided by RefSeq, Oct 2008] (NCBI Entrez Gene Database, 5194)

Set type: gene perturbation
Association: gene-gene perturbation associations by differential expression of gene A following perturbation of gene B
Measurement: gene expression by RNA-seq

Increased expression (226):
KLHL33, HMGCLL1, ENPP7, INHBC, SRMS, PARP3, NPPB, SERPINA10, ENTHD1, ANKRD22, ADRB2, SIX6, GJA9, NKX2-5, PVRIG, HBA2, SYCP1, P2RY8, FABP9, NTRK1, SRL, NDRG1, CFHR5, PRODH2, HES7,
RUNDC3B, GUCY2F, CELA1, GMNC, SHH, SHE, GNRH2, ICOS, SPINK14, TREML1, SLC37A2, HAS1, CXCL1, TNFSF15, NME6, NME5, MUC5B, SCNN1G, OPRL1, OR2W3, ADGB, BIRC3, NRROS, SLC39A12, SCPPPQ1,
GREP1, H4C12, CFAP107, SPEM2, CBY2, GARIN1A, DUSP29, GK3, LORICRIN, MYOCOS, H3C13, CFAP97D2, SPMAP2L, LOC114841035, CIMIP2A, ZC3H11C, LY6S, EPCIP, EXOC1L, DUSP13B, CIMAP1D, LOC124903233, SMIM36, PNMA8B, PTH1R,
DLK2, FOXD4L4, PXDC1, LRRC73, OOSP1, IL1R1, ZAN, LOC107986837, TACSTD2, FCGR2A, LTB, HNF1A, BGN, MGAM, ASB11, TRIM31, OR1C1, ASB9, FCMR, LY6H, CSAG3, CNTN6, NXPE1, TBPL2, OAZ3,
HPX, SLC47A2, CREG2, CDH13, RFC5, CYS1, CCDC27, TTC9B, COX7B2, GOLGA6C, CAMK2A, HGFAC, EBF4, ACOX2, ZNF132, HAMP, OXGR1, OR56A3, HHLA2, CXCR4, KLHL41, VWA3B, LYL1, NOBOX, NCR3,
RIBC1, SLC25A34, ERVV-1, KCNA7, TEX29, SNAP91, GOLGA8O, NLRP14, ZIM2, PRH2, SOSTDC1, SIAH3, C8orf89, MDGA1, SIRPG, CTXN2, CRYBA1, ZC3H12D, AMN, B4GALNT2, BCL2A1, NIPAL4, SLITRK1, RNASE6, PCDHGA11,
GRM6, TTC36, OR6B1, TMEM87B, GLB1L, LPA, LPO, GPRC5D, TGM6, MMEL1, ADRA1B, CCDC83, TSKS, MRC1, HLA-DPA1, HEMGN, TBC1D21, NUTM2A, CYP27B1, ACY3, CPLX1, HES2, MC2R, SULT1C3, KCTD4,
GOLGA6L10, NMNAT3, NGFR, MTMR10, NBEA, NCALD, PSAT1, IRS4, MROH5, DPH1, ZNF688, NGF, GABARAPL2, CMC4, AMOTL2, SYCE2, KIF16B, VSTM2A, DBNDD2, SLIT2, TAF12, RTN2, GALR1, RPL4, WDR33,
MDH1B, CHD3, CETN2, PTPN13, ASB13, VCL, TFRC, ZNF639, C19orf81, APBB3, COMMD5, SSC5D, ACAT2, TMEM106B, NUCLEOLIN, PRKCZ, TXNL1, L1TD1, DOT1L, MTHFS, PCNA, HS3ST2, CNBD1, PLB1, MEAF6,
BACE2

Decreased expression (108):
CRACDL, FAM229A, PNMA8C, PGBD4, MSANTD1, ADAM33, POTEF, ABHD1, ARL14EP, ZNF671, SPTBN5, CCDC158, NOL3, CDKN2D, CRYZL2P-SEC16B, RIPK4, PRRT4, CATSPERD, ACTL10, TAS2R31, SLCO3A1, STKLD1, FGF21, CHRND, PDLIM3,
KCNA6, CDK20, KRIT1, LRRN4, CPXM1, FCRLB, C11orf16, CAGE1, VSTM5, RAP1GAP, CNKSR2, RHBDL1, GSDMA, RNF141, OGFOD2, ZNF284, PTMS, LIF, ALG2, TTPA, TSPAN14, TENM2, REEP4, PRSS3, CDC37L1,
MCOLN3, AHDC1, CHST4, BANP, USP43, FGF19, NOL12, ZNF540, WDR4, SCRN3, SLC35D2, RDH12, UNC80, ORC4, PCNX2, CASP8AP2, MEA1, GTPBP1, THBS3, RSPH9, SGCZ, CCDC183, SFI1, TRIM38, TMED9,
YIPF4, MOV10, VPS37B, ABCB9, GTF2IRD1, HDAC9, ACOT9, EIF4A2, ACTR1B, ZNF446, LEAP2, SPTSSA, C1orf167, SMAD9, PNRC1, PDE8A, FXYD1, CRLF2, DIO1, ARFGAP2, KLKB1, TRA2A, NDUFA2, SERGEF, ADAMTS20,
NNT, GBA1, DNAJB12, MMP26, PFKP, DDX11, ZNF630, IFNAR2
